ciclosporin
Homo sapiens, DSigDB

Evidence: expression signature from Connectivity Map microarrays

Down in HL60 cells (18):
CCL4, TARP, CLEC7A, DKK2, BTG2, ANXA8L1, CCL2, EGR3, SPP1, TPBG, TRGC2, NEAT1, FZD5, ENPP2, NR4A2, C3AR1, ANXA8, MIR612

Up in HL60 cells (6):
DNAJB9, MAFB, PDE4B, SDF2L1, SEC24D, SLC33A1

Down in MCF7 cells (2):
BAX, LHX2

Up in MCF7 cells (65):
- MTUS2 (microtubule associated scaffold protein 2)
- MANF (mesencephalic astrocyte derived neurotrophic factor)
- SLC1A4 (solute carrier family 1 member 4)
- EAF2 (ELL associated factor 2)
- SEC24D (SEC24 homolog D, COPII component)
- PREB (prolactin regulatory element binding)
- SERP1 (stress associated endoplasmic reticulum protein 1)
- WIPI1 (WD repeat domain, phosphoinositide interacting 1)
- ISG20 (interferon stimulated exonuclease gene 20)
- STARD5 (StAR related lipid transfer domain containing 5)
- CHAC1 (ChaC glutathione specific gamma-glutamylcyclotransferase 1)
- MBNL2 (muscleblind like splicing regulator 2)
- DNAJB9 (DnaJ heat shock protein family (Hsp40) member B9)
- ANG (angiogenin)
- NUCB2 (nucleobindin 2)
- EDEM2 (ER degradation enhancing alpha-mannosidase like protein 2)
- MGAT2 (alpha-1,6-mannosyl-glycoprotein 2-beta-N-acetylglucosaminyltransferase)
- VLDLR (very low density lipoprotein receptor)
- DDIT4 (DNA damage inducible transcript 4)
- SSR1 (signal sequence receptor subunit 1)
- TSPYL2 (TSPY like 2)
- LZTFL1 (leucine zipper transcription factor like 1)
- RNASE4 (ribonuclease A family member 4)
- VEGFA (vascular endothelial growth factor A)
- HSPA13 (heat shock protein family A (Hsp70) member 13)
- NUPR1 (nuclear protein 1, transcriptional regulator)
- LPIN1 (lipin 1)
- EDEM1 (ER degradation enhancing alpha-mannosidase like protein 1)
- LINC00273 (long independently transcribed non-coding RNA 273)
- PGM3 (phosphoglucomutase 3)
- CREB3L2 (cAMP responsive element binding protein 3 like 2)
- GOLPH3L (golgi phosphoprotein 3 like)
- AGR2 (anterior gradient 2, protein disulphide isomerase family member)
- KIZ (kizuna centrosomal protein)
- BET1 (Bet1 golgi vesicular membrane trafficking protein)
- ULBP2 (UL16 binding protein 2)
- HYOU1 (hypoxia up-regulated 1)
- TES (testin LIM domain protein)
- SLC33A1 (solute carrier family 33 member 1)
- HERPUD1 (homocysteine inducible ER protein with ubiquitin like domain 1)
- DNAJC12 (DnaJ heat shock protein family (Hsp40) member C12)
- FNDC3B (fibronectin type III domain containing 3B)
- ARMCX3 (armadillo repeat containing X-linked 3)
- GFPT1 (glutamine--fructose-6-phosphate transaminase 1)
- SLC7A11 (solute carrier family 7 member 11)
- PRSS16 (serine protease 16)
- WFS1 (wolframin ER transmembrane glycoprotein)
- TMEM45A (transmembrane protein 45A)
- RWDD2A (RWD domain containing 2A)
- ARFGAP3 (ARF GTPase activating protein 3)
- RHOQ (ras homolog family member Q)
- TMEM39A (transmembrane protein 39A)
- ATF3 (activating transcription factor 3)
- SDF2L1 (stromal cell derived factor 2 like 1)
- FKBP11 (FKBP prolyl isomerase 11)
- FNDC3A (fibronectin type III domain containing 3A)
- DDIT3 (DNA damage inducible transcript 3)
- FICD (FIC domain protein adenylyltransferase)
- SSR3 (signal sequence receptor subunit 3)
- GLRX (glutaredoxin)
- DNAJC3 (DnaJ heat shock protein family (Hsp40) member C3)
- FKBP14 (FKBP prolyl isomerase 14)
- CDC6 (cell division cycle 6)
- INHBE (inhibin subunit beta E)
- TRIM2 (tripartite motif containing 2)

Down in PC3 cells (4):
CD59, RPL38, RPS10, RPS11

Up in PC3 cells (52):
TRIB3 CHAC1 CEBPG DNAJC3 SEL1L HERPUD1 CDC6 SGK3 HIRA HSPA5 ASNS VAMP4 MANF DNAJB9 RNASE4 DDIT3 LDLR HYOU1 RWDD2A SLC33A1 ZBTB10 FICD ARHGEF2 DNAJC12 SDF2L1
GFPT1 MIS12 ZNF804A SLC7A1 UBE2J1 STC2 ATF3 PJA2 C8orf44-SGK3 INSIG1 PSAT1 WIPI1 ATF4 AGR2 CRELD2 FKBP14 EIF2AK3 SEC24D TMEM39A SCD PRSS16 TSPYL2 ZNF165 TMEM50B DDIT4
SLC7A11 CREB3L2
